# C11orf95-ASO_G0188070_AD_05-DEGs

Organism: Homo sapiens
Source: Enrichr library FANTOM6 lncRNA KD DEGs
Set type: genes differentially expressed after knockdown, knockout, mutation or overexpression of the named gene
Resource: https://fantom.gsc.riken.jp/6/

Down-regulated or lower (28):
- CEP78 (centrosomal protein 78)
- CLN6 (CLN6 transmembrane ER protein)
- COA1 (cytochrome c oxidase assembly factor 1)
- CXCL1 (C-X-C motif chemokine ligand 1)
- GPR39 (G protein-coupled receptor 39)
- HTT (huntingtin)
- ICAM1 (intercellular adhesion molecule 1)
- KIRREL3 (kirre like nephrin family adhesion molecule 3)
- LAMTOR5 (late endosomal/lysosomal adaptor, MAPK and MTOR activator 5)
- MAST2 (microtubule associated serine/threonine kinase 2)
- MICOS10 (mitochondrial contact site and cristae organizing system subunit 10)
- MIPOL1 (mirror-image polydactyly 1)
- OFD1 (OFD1 centriole and centriolar satellite protein)
- PICALM (phosphatidylinositol binding clathrin assembly protein)
- PLAU (plasminogen activator, urokinase)
- PRKRIP1 (PRKR interacting protein 1)
- SETBP1 (SET binding protein 1)
- SHQ1 (SHQ1, H/ACA ribonucleoprotein assembly factor)
- SIPA1L3 (signal induced proliferation associated 1 like 3)
- SLCO4A1 (solute carrier organic anion transporter family member 4A1)
- TBL1X (transducin beta like 1 X-linked)
- TNKS (tankyrase)
- TRAPPC9 (trafficking protein particle complex subunit 9)
- TUG1 (taurine up-regulated 1)
- UBAC2 (UBA domain containing 2)
- WDR6 (WD repeat domain 6)
- ZFTA (zinc finger translocation associated)
- ZNF469 (zinc finger protein 469)
